Gene set: LJP005 HS578T 3H-PD-184352-3.33
Species: Homo sapiens
Database: Enrichr library LINCS L1000 Chem Pert
Set type: genes differentially expressed after treatment with a drug or compound
Resource: https://clue.io/

Up-regulated or higher (27):
- CRYAB (crystallin alpha B)
- P3H2 (prolyl 3-hydroxylase 2)
- RBM3 (RNA binding motif protein 3)
- SLC1A4 (solute carrier family 1 member 4)
- MAGEA6 (MAGE family member A6)
- SRGN (serglycin)
- HLA-DQA1 (major histocompatibility complex, class II, DQ alpha 1)
- ID2 (inhibitor of DNA binding 2)
- MAOB (monoamine oxidase B)
- MAGEA3 (MAGE family member A3)
- NCAM1 (neural cell adhesion molecule 1)
- STIMATE (STIM activating enhancer)
- PCP4 (Purkinje cell protein 4)
- S100A8 (S100 calcium binding protein A8)
- DLK1 (delta like non-canonical Notch ligand 1)
- SERPINB4 (serpin family B member 4)
- LYZ (lysozyme)
- PRAME (PRAME nuclear receptor transcriptional regulator)
- NREP (neuronal regeneration related protein)
- HPGD (15-hydroxyprostaglandin dehydrogenase)
- FCGBP (Fc gamma binding protein)
- ASS1 (argininosuccinate synthase 1)
- TMSB15A (thymosin beta 15A)
- IGFBP5 (insulin like growth factor binding protein 5)
- CXCR4 (C-X-C motif chemokine receptor 4)
- ITGB2 (integrin subunit beta 2)
- TLE1 (TLE family member 1, transcriptional corepressor)

Down-regulated or lower (47):
- THBS1 (thrombospondin 1)
- STX1A (syntaxin 1A)
- MGLL (monoglyceride lipase)
- HMGA2 (high mobility group AT-hook 2)
- F2RL1 (F2R like trypsin receptor 1)
- ARL4C (ARF like GTPase 4C)
- DKK1 (dickkopf Wnt signaling pathway inhibitor 1)
- PRNP (prion protein (Kanno blood group))
- KRT18 (keratin 18)
- SPRY2 (sprouty RTK signaling antagonist 2)
- CCL2 (C-C motif chemokine ligand 2)
- FKBP1A (FKBP prolyl isomerase 1A)
- FOSL1 (FOS like 1, AP-1 transcription factor subunit)
- MYC (MYC proto-oncogene, bHLH transcription factor)
- ADRB2 (adrenoceptor beta 2)
- SIRT3 (sirtuin 3)
- MAP7 (microtubule associated protein 7)
- RGS4 (regulator of G protein signaling 4)
- SNAP25 (synaptosome associated protein 25)
- MAFF (MAF bZIP transcription factor F)
- JUN (Jun proto-oncogene, AP-1 transcription factor subunit)
- COQ8A (coenzyme Q8A)
- CCND1 (cyclin D1)
- TGFBR2 (transforming growth factor beta receptor 2)
- NELL2 (neural EGFL like 2)
- AZGP1 (alpha-2-glycoprotein 1, zinc-binding)
- EGR1 (early growth response 1)
- EREG (epiregulin)
- AKR1C2 (aldo-keto reductase family 1 member C2)
- IER3 (immediate early response 3)
- ELK3 (ETS transcription factor ELK3)
- PDGFRA (platelet derived growth factor receptor alpha)
- WASHC4 (WASH complex subunit 4)
- DUSP6 (dual specificity phosphatase 6)
- PHLDA1 (pleckstrin homology like domain family A member 1)
- RBMS1 (RNA binding motif single stranded interacting protein 1)
- P2RX5 (purinergic receptor P2X 5)
- KCTD12 (potassium channel tetramerization domain containing 12)
- CAPN2 (calpain 2)
- PIP (prolactin induced protein)
- ASPH (aspartate beta-hydroxylase)
- MYOF (myoferlin)
- TLR4 (toll like receptor 4)
- PBX3 (PBX homeobox 3)
- FBXO21 (F-box protein 21)
- SPRED2 (sprouty related EVH1 domain containing 2)
- RIN2 (Ras and Rab interactor 2)
